Organism: Homo sapiens
Source: Harmonizome dataset Carcinogenome Chemical Perturbation Carcinogenicity Signatures
Set type: small molecule perturbation
Association: gene-small molecule perturbation associations by differential expression of gene following small molecule perturbation
Measurement: gene expression by L1000 assay

Increased expression (1000):
BPHL, HEBP1, SHB, PPP1R13B, C2CD2, MSRA, STIMATE, PEX11A, LAGE3, SLC27A3, CPSF4, UBE2L6, DNMT3A, PLP2, DPH2, TIMM22, MAMLD1, CAPN1, IL1B, GHR, LPAR2, ST3GAL5, RRS1, FUT1, TESK1,
SMIM40, PPARG, GPC1, SH3BP5, BAD, GPR45, PLEKHG6, PTGS2, TIAM1, C5AR2, RPGRIP1L, DYRK3, IFNAR1, TERT, PRKX, TEX13A, CIAO3, CCL2, RPL39L, ADAM18, MAP7, GABRG3, ATP11B, DENND2D, SIX3,
P4HTM, TENT4A, ELAC1, ERI3, PSMD9, FSCN2, CEBPD, GABRA4, TUBAL3, CTSD, OTUD7B, H1-5, PRR15L, GRIK4, PNKP, HERC6, DFFA, CORO1A, TAS2R7, GNAT2, PIK3CA, FAM204A, TRPC7, TFAP2A, TMEM109,
NEUROG2, CYSLTR1, NOTCH1, BAMBI, RAC2, CASS4, PCDHGA11, ANO2, PRKN, FEZF2, KRTAP2-3, ARHGAP28, BACE2, POU6F2, EPHA3, HTR3B, FLT4, INPP4B, PRSS12, RAD21L1, MMP2, TBX6, MTNR1A, PRKAG2, F2RL2,
TCEA2, RPS6KA6, TREH, TIMP2, PTMS, RPP38, KDM4D, SLC5A12, GPR6, THSD4, GABRR1, GPR50, KRT35, WRNIP1, KCNB2, SHH, PCDHA2, FBXO40, PRDM9, CAPN9, PLA2G4A, TRAPPC6A, LGALS12, GJA4, IFT54,
KIF26B, CFAP43, CDHR5, FSHR, MYBL2, SLC9A3, FAABTP, PRDM16, FOXD2, ZNF613, CHRNB4, RNF17, LINC02854, PRAMEF10, GABRA3, SPATA31A3, TRHR, PSG4, NOL3, HDGFL3, NPVF, DNAJC28, PSG11, INSL5, CAPN11,
ASCL2, CAB39L, ACKR2, RFNG, MYH4, FCHO1, IMPACT, S100G, GATA3, LGALS13, MYL9, HOXB8, KCNH1, MAGEB3, USP53, TAS2R9, PSPN, GP5, PLA2G2F, ZNF749, ICAM5, RLN2, COL19A1, KRTAP9-9, NIPAL3,
NMBR, COLEC10, TEX12, IRGC, SLC14A2, MYCL, PF4V1, RNLS, PKD2L2, RFX3, EMX1, AKAP3, FSTL4, TMLHE, ADRA1A, TBX1, BET1L, POU3F4, ZNF257, TFDP3, GHRH, RTL8A, SLC5A7, OR7E24, E2F2,
ERMAP, TACR3, DECR1, HCN4, ECH1, DRC11, UCP1, MAGEC1, GRM7, KRT12, PIGB, HNF4G, FAM246A, TMEM223, SEMA3D, RRAGB, ARL4C, GUCY2D, HOXD12, SOX18, FGFR2, AP3B2, CD200R1, LRRC19, SLC6A9,
CCDC121, GRHL2, ADGB, HCRTR1, IMPG1, PLPPR4, HES2, OPN1MW3, GPR32, SIRT5, JCAD, NOX3, BUB1B, SYNDIG1, IMPG2, NOL10, OCM2, MEGF6, RAB43, NPHP1, ANKRD40CL, ACTL7B, IKZF2, KMT2D, CABP5,
PCDH11X, CLDN14, PAPOLB, GSTZ1, HEMK2, PPIAL4H, PTPRC, H2BC14, PSORS1C1, ASIC3, PDE12, ADRB1, SLC9A2, ADAMTS20, SLITRK2, KCNA1, CFAP298, CDH9, TMEM156, SEC14L4, ATG10, TCEANC2, NELL1, ANP32D, TRIM10,
ZIC4, HSPB1, ARMCX4, ADRA1B, CNTNAP3B, DENND1A, ADCY10, SCARF1, DNAH2, MYEF2, UPK2, ST8SIA3, TLR3, MMP25, ZNF80, PDZD7, PRMT8, CNGB3, H2BC15, WNT8B, GRIN2B, RRH, SPRYD7, CORT, SLC18A1,
STX4, CCDC25, ACKR3, KCNJ1, SPOCK3, TAS2R8, SLC17A4, BCO1, PTK2B, DNAI4, OR2J2, KNL1, THPO, SLC34A1, ADGRE5, H2BC3, AMELY, IFT74, KCNV2, NACA2, CDKL1, ASB4, HTR7, CEP104, RPGRIP1,
ADAM2, FZD1, PDE6H, HRH4, ACKR5, SOX1, TAS2R16, BTNL2, TBC1D8B, BMP8B, ZNF440, CEP72, TRIM49B, SH2D3C, OR7C1, SCN8A, IFNA8, CNGA1, UBE2A, CTBP2, KCNJ14, ZNF492, OR3A2, DRD1, ACOXL,
AJAP1, TBXA2R, PDE6C, ZNF471, CCDC144A, IKZF1, CFAP68, NHERF2, VSX1, TMPRSS3, SCN10A, CHST1, RAB1B, RNF32, IL17F, IFNA5, PACC1, KALRN, MTMR7, MYCN, PRKCQ, LBX1, ADIRF, BICDL1, DDX4,
ZFP2, SPACA1, P2RY4, BTK, EPB41L4A, GRTP1, SLC7A4, KRT37, FAM90A1, ALPL, FGF5, MORC1, RHBDL1, CYLC1, GBX2, RAVER2, NEU2, CDC14A, DLX6, AMELX, EFR3B, KCNA4, TMEM212, CTAGE1, SPO11,
TIGD6, TSSK1B, FPGT-TNNI3K, CDY1, TRIT1, GLRA3, UTS2, OR10H3, SIM1, DLX4, DUSP4, CAPN5, MAGEB4, DGKH, PGK2, KIF17, CAMK1D, MKRN3, MRAS, INSRR, TNP2, PRKCE, NDST3, PBOV1, CMKLR1,
USH1C, CRYBA1, SORCS3, HSFX2, FABP6, PSG2, ZNF407, H2BC6, H1-1, PURG, ESRP1, NTF3, OPRK1, CELSR1, TBC1D30, ULBP1, POU1F1, GK2, PTTG2, PPDPF, CCDC7, IL5RA, CYP4A11, RAI14, TRIM46,
ZNF157, TMEM160, KRTAP5-3, KRT3, ANKS1B, COQ8B, LPAR3, SLC25A30, PHAF1, UNC13A, OR2B2, ZNF362, INSL6, NPY4R2, BRDT, RXFP3, TP53, ZNF234, ART4, KCND1, IFNA1, IL3RA, SPATA31C1, GPC5, BCAM,
MROH9, KL, GDAP2, SYT13, UGT1A8, PRH1-TAS2R14, MC3R, H2AP, ANO1, FRAS1, CDK4, IL2, BMP15, HTR6, TOMM34, CLUL1, POU3F3, TRPM6, PDYN, ABCB11, KHDRBS2, ZNF442, MTMR10, CALCR, CCR3,
NMUR1, PPARA, TSKS, GJA9, CACNA1C, CSPG4, PEX5L, MLLT3, MGAM2, GNGT1, OR2F2, DIAPH3, CREG1, PRKG2, AP4E1, UBTD1, GSG1, LOC107985101, FOXB1, AANAT, SOX21, EFHC2, CZIB, TAS2R4, PAX2,
USP29, PARM1, RBKS, RSU1, SCARB1, AIPL1, SPATA1, SYNPO, STAB2, XCR1, ATP2B3, KIAA0408, MAGEB1, PAX7, HIF3A, CACNG3, QPCTL, GNRHR, IFT70A, BCL2L14, SPINK4, AIG1, KCNQ4, CLEC5A, F11R,
SLC30A4, USP9Y, ADAM30, MTFR1, CCR9, FAM135A, PSG7, GALT, SPICE1, GPR25, CYB561, COL8A2, DOCK5, PDE9A, SLC4A5, MBD5, TRPC5, MC5R, SYN3, ARHGAP35, ZNF81, UBQLN3, GEMIN7, CPLX3, ATXN3L,
SPI1, TRDMT1, PHF24, DGKB, NTNG2, ARL15, PDE6B, ONECUT2, BMP10, MARCHF2, HID1, SHOX, TLX2, GUCA2B, IL4, LRIT1, VN1R1, NPBWR2, TP73, KLHL1, KCNH6, TAB1, PITPNM3, SLC19A3, CNTN5,
TEF, KRTAP1-3, PPEF1, ELOA2, CNKSR2, FGD1, MLNR, CENPS-CORT, SLC35B1, APOL5, POU2F3, DRD3, CYSLTR2, ZNF132, SLC2A11, VGLL1, FAM149B1, TBX10, OMD, GABRQ, LSR, NTN3, CSPP1, NEUROD4, TEX28,
NPDC1, OR1A1, DTNB, BTC, GPLD1, S1PR2, HTR1E, KIF24, TBX5, GPRC5D, MCF2, CHRM2, AGBL3, CRHR2, PARP11, PPARGC1B, PIWIL1, PRAMEF26, PPP1R37, IFNA2, IFNA6, NDUFAF5, FGFR4, PRKCI, GLRA1,
GCM2, CDADC1, HS3ST3B1, SLC52A1, EGLN3, LHX6, RUNX2, LDOC1, RPE65, CSTPP1, OR2W1, LRRC3, SH3D19, RFPL1, KLF8, CD226, HEPH, AVPR2, SPTLC3, ZNF235, RAB40A, KCNAB3, AFDN, PROP1, TKTL1,
SLC5A4, H2AJ, MAGIX, PAFAH1B3, FGF20, FGF23, TSC22D3, GFRA2, ONECUT1, GP6, USH2A, EMC10, CYP17A1, CCDC85B, GPR85, PSENEN, IL3, LGALS14, PRICKLE3, WASF3, GNAT3, DGKE, OR2B6, NKX6-1, ANGPTL3,
OPN1SW, GPR12, AKAP4, NPHS1, SCRN3, AFF3, CLIC5, GTPBP10, STON1-GTF2A1L, LAMB4, NR5A2, PSMB10, ISYNA1, AVPR1A, TRMT9B, IQCK, BNC1, FN3K, CSK, EDN2, OR2J3, SPAM1, PLEKHH3, BZW2, SNTG2,
NTN1, B3GALT5, SLC28A1, SIGLEC6, ZNF507, MYO1A, KRT20, KIAA1549L, SCN11A, GUCY1A2, PLCE1, SSTR4, DNAI2, ZNF585B, KCNIP2, TTC22, TRPC3, TLL2, PAX4, LOC100996750, ZNF141, SLC1A7, ZNF639, GNRH1, CPLX2,
PTPRR, ADCYAP1R1, SPATA17, NEUROG3, POU4F3, MCF2L2, IL26, FOXD3, TNNT3, MTERF4, B3GALT4, TULP1, OR1A2, HTR2C, SPIN2A, DLGAP1, ODF1, MAU2, NPY2R, PDE5A, GNG13, FOXE3, MSH4, ST8SIA2, MYCT1,
GPX5, OR2H1, HTATSF1, INPP5B, ZNF280B, OR3A1, ZPBP, SLC13A1, CD300A, MLLT1, UST, TAS2R3, RIDA, EMILIN2, DDHD2, HHLA2, KCNIP1, TMEM8B, LRRK1, DOT1L, SLIT3, TRIM15, SLC18A3, SQOR, ANKRD7,
ALX3, COPS7A, TEP1, DGCR6L, GUCY2C, GPR88, MPL, ADGRG1, PREX2, KCNJ4, GSC2, TRPM1, MAGEC2, SOX30, PTPN14, CHRNG, CDKL5, CEMP1, NSD3, SYCP1, ARL3, TMPRSS15, HRAS, DBF4B, KIR2DL4,
UNC93A, KCNV1, HUNK, H2BC17, DOC2A, STMN3, ITSN1, FPR3, LCT, FLT3LG, CREB3L4, GALNT8, ZNF674, CDH20, CRYGA, CCN3, TLN2, TSSK2, CA7, NPTX2, ZBTB44, AOC1, IL22, NSUN7, KCNS3,
OR10H2, TDRD12, UTY, CDX2, H2BC21, DYNC2LI1, DYNC2I1, PDHA2, RDH8, EML3, VHL, TMED9, SPIDR, MAGEC3, MYH15, LMTK2, XPNPEP3, PTH1R, ZNF780B, SIGLEC8, TDRKH, CCL27, HTRA1, SLC22A2, GBA3,
NR5A1, OR1E1, MAPK11, ZBTB7C, COL8A1, PTGIR, RGPD1, LCOR, GJA5, NCS1, PLPBP, CDX4, CDK5R2, OTULINL, VWA7, CACNA2D2, ADAMTS8, HPCA, CD5L, CALM3, TSBP1, LOC100652777, PHEX, DCAF13, ERC2,
GMPR, SIRT4, INHBC, CST8, B3GALT1, ANKMY1, GPA33, PPP4R4, OR2H2, GABRA5, DCAF4, EYA3, KCNK13, KIR3DL1, PATJ, DNASE1L1, GAA, DMRT1, EFNA5, CHD6, JHY, MS4A2, DCC, AKAP5, CCDC33,
ATOH1, B3GALT2, CDH8, BFSP1, ISOC1, HAO2, CUX2, PIWIL2, ATXN7L1, ZNF467, FRMPD4, CLCNKA, MECR, OR2C1, RUVBL1, ADAM21, PLA2R1, ALX4, MID2, CIRSR, KIR2DL5A, ROGDI, IFNA16, ALOXE3, CAMK4,
TMEM214, PACS1, RAMP2, LPA, PF4, SMR3A, STRN4, ZNF391, ABHD6, CCDC40, H4C7, NRDE2, FBXW10B, GDPD5, AGTR1, LRPAP1, CNGB1, CFAP46, WNT1, HSD17B10, KLK15, ZNF395, KCNMA1, RAPGEF1, PLVAP,
GUCY2F, GALR2, AMH, HOXA2, ASCL3, ALLC, RUSF1, OR5I1, IL18R1, FGF3, EDDM3A, MTHFR, SEMA4F, DACH1, AMBN, SLC16A4, ZHX3, OR52A1, OR7A10, GPR63, ZNF214, WNT11, MCOLN1, TBX4, MRLN

Decreased expression (385):
NFKBIA, MYC, TIMM9, CDK7, FASTKD5, IER3, CDKN1B, HERPUD1, ZW10, DNM1L, NCK1, ZDHHC6, RFC2, KEAP1, TRIB1, CASP3, DNAJB1, DUSP6, SUV39H1, TXLNA, TWF2, LDHD, ZBTB35, KHDC4, PCNA,
ABCF3, C5, C2CD5, SLC7A5, NUP85, THAP11, IDH1, DDIT4, ADO, PLEKHJ1, PIK3R4, TRIB3, PPP2R3C, RGS2, CEBPA, KDM3A, TCERG1, FAT1, HSD17B11, JMJD6, TOP2A, ABL1, SYNGAP1, ATP1B1, SPAG4,
GDF15, CDC25B, MELK, RNMT, INPP1, HOXA5, ID2, MAP3K4, GPATCH8, MRPS2, DSG2, IER2, GNAS, SACM1L, ATP6V1D, LBR, PUF60, TBPL1, UFM1, EED, MAT2A, PRPF38B, BCL10, GLOD4, CD58,
ANKRD10, FOSL1, ZCCHC8, CDC20, TOMM70, GTPBP8, CASC3, TXNRD1, VAPA, ATMIN, IST1, ARGLU1, RNF4, SMG8, NISCH, EIF4H, DUSP14, RBM39, RNF167, TBC1D3G, CDKN2AIP, COG2, AKAP8, VTA1, CCNA2,
DCK, SS18L2, PIP4K2B, AARS1, TNFRSF21, RRAGA, BTBD3, TM9SF3, HEATR1, SLC38A2, PSMG2, SIRT7, CNDP2, SETD5, AAR2, IARS2, CAB39, MFAP1, DHX15, NUP42, YARS2, MRPL46, ZDHHC7, TMEM11, CDK1,
ZNHIT3, CYTH1, ZNF207, RPL36AL, CEP76, WDR82, SDHD, YTHDF3, NOL11, DYNC1LI1, ZNF586, TEFM, ZNF146, KANSL2, SPRY2, EGR1, CTCF, SUZ12, TATDN2, NRBF2, ZZZ3, CLTC, PPID, G3BP1, JPT1,
RBM14-RBM4, SKIC2, NPEPPS, DNTTIP2, ZBTB11, SDF2, UTP3, UQCR10, LAMTOR3, PUM2, VPS4B, SPG7, HSPA1A, SLC75A1, GRPEL1, RNASE7, ATF4, MTHFD2, PLK1, OTUD3, ASDURF, PTS, IDI1, CHMP4B, ANKRD17,
EXOSC8, NOP56, TNFAIP3, CEP192, PPM1D, SLC19A2, MAPK6, NMD3, CCDC86, GMFB, NCOA3, PTCD3, GABPB1, HMGCS1, HMGCR, EIF1B, MED28, VGLL4, RSRP1, RAB9A, LRP10, FOS, SF3B5, GGNBP2, ASCC3,
PRDX1, PRPSAP1, TLE1, ARID4B, CNIH1, MTO1, FRS2, RBM15B, PEG10, TSPYL1, SS18L1, NUP62, ADAM10, TMEM33, PCK2, LIF, ABT1, LSM5, COA3, HACD3, PLIN3, VCPKMT, HAPSTR1, NUP54, KCTD2,
TCTN1, CHERP, YTHDF1, MAPK13, ZNF518A, RANBP6, URGCP, NPIPB5, COG4, RAN, LAP3, NRIP1, DENND4B, MRPS35, AKAP11, GOLT1B, MGA, RBM7, NUP43, NCOA4, SCAF8, AURKA, NOP10, HOMER1, CCNL1,
MED17, IQGAP2, TM9SF2, UTP6, VPS26A, MKNK2, TRIM27, CDC6, SEC24B, WTAP, PELO, RABGEF1, SAP30BP, VAT1, ABCF1, MRPS17, SLBP, CAAP1, ACSS3, HMGXB4, DAG1, PSMB3, PPP1R8, CDKN2A, EIF1,
ASNS, CTSH, DDX23, SOWAHC, MACF1, RALGDS, DBF4, WDR6, TOR1AIP1, UBP1, HNRNPH2, THUMPD1, RPP30, TSC22D4, ATP5MJ, SPON2, USPL1, TGIF1, PRKAR1A, ADNP, SERINC1, TMPRSS11E, SIRT1, PUM1, CHMP1B,
SEC61A1, MIS12, PSMC6, HAUS3, CLK4, CRBN, SDAD1, IL4R, BAG2, MARCKSL1, STUB1, FBXO11, SNX5, RTF1, IER5, SNRPC, PLK2, CCT3, U2SURP, POMP, MSL2, EIF3B, TRAPPC4, AXIN1, DBI,
MT2A, NME6, CCNL2, SLC35F2, DHRS2, CITED2, LOC128125814, BDH1, YTHDC1, MRPS31, BMAL2, UBE4A, COMMD1, NOL8, HNRNPA2B1, NEK7, TLCD3A, MMP7, RPL36A, SESN1, NIP7, SNUPN, SLC6A14, DYNLL1, RAB7A,
UTP18, B4GAT1, ZC3H11B, MAD2L1BP, NLRP4, SNRPB2, HYOU1, CCL20, LOC124905557, ZNF106, MRPS7, KBTBD2, MRFAP1L1, PRPF3, ATP5PD, SUPV3L1, GOLGA8A, MSL1, FNBP4, NPTN, RPS15, TIA1, RPS13, URB2, RBM15,
GOLPH3L, MED21, SMNDC1, ZNF318, RBM5, WDR37, ABCA8, TTC4, EIF6, TRAPPC2

Gene set: CRCGN014_HEPG2_24H:D13
mitoxantrone 20.0 um perturbation at 24 h in HEPG2 (Carcinogenome)
